Organism: Homo sapiens
Source: Enrichr library LINCS L1000 Chem Pert
Set type: genes differentially expressed after treatment with a drug or compound
Resource: https://clue.io/

Up-regulated or higher (60):
COX7C, RETSAT, ZWINT, CTRB2, WFDC8, MSX1, ADRA1A, ADCY9, ZXDB, RIPOR1, ITGB2, KLK13, IQCH, ITSN1, E2F1, BNIP3, NR0B2, IL16, DECR2, PPID, TM9SF1, TEAD3, PNLIPRP2, COLGALT2, CDKL3,
PTPN13, NSUN6, BMAL1, NOX1, IGFALS, NPAS2, IGSF3, CALCRL, NR0B1, NOS2, BCL6, PRAMEF11, ATP8B2, HIC2, ZSWIM1, ZSCAN5A, ZXDC, KRT84, BAX, GNG5, ATOSB, NRXN2, ZFAND5, TBC1D1, ZWILCH,
HHLA1, PROM1, HSPA1L, FAM234B, PHC1, EID1, PPIB, LASP1, NR3C1, ABCC3

Down-regulated or lower (146):
- GALNT2 (polypeptide N-acetylgalactosaminyltransferase 2)
- ESRRA (estrogen related receptor alpha)
- FDFT1 (farnesyl-diphosphate farnesyltransferase 1)
- C3 (complement C3)
- CARMIL1 (capping protein regulator and myosin 1 linker 1)
- HDAC6 (histone deacetylase 6)
- ARHGAP25 (Rho GTPase activating protein 25)
- GNPDA1 (glucosamine-6-phosphate deaminase 1)
- LHX1 (LIM homeobox 1)
- CASKIN2 (CASK interacting protein 2)
- BSPRY (B-box and SPRY domain containing)
- SH3BP5 (SH3 domain binding protein 5)
- ASMT (acetylserotonin O-methyltransferase)
- ADAM23 (ADAM metallopeptidase domain 23)
- MELK (maternal embryonic leucine zipper kinase)
- DHX34 (DExH-box helicase 34)
- TFDP1 (transcription factor Dp-1)
- AMACR (alpha-methylacyl-CoA racemase)
- RECK (reversion inducing cysteine rich protein with kazal motifs)
- CREBBP (CREB binding lysine acetyltransferase)
- ATP2B3 (ATPase plasma membrane Ca2+ transporting 3)
- PSMD2 (proteasome 26S subunit ubiquitin receptor, non-ATPase 2)
- MVB12B (multivesicular body subunit 12B)
- GLYR1 (glyoxylate reductase 1 homolog)
- ARIH2 (ariadne RBR E3 ubiquitin protein ligase 2)
- KAT6A (lysine acetyltransferase 6A)
- CCR9 (C-C motif chemokine receptor 9)
- PHGDH (phosphoglycerate dehydrogenase)
- ARHGAP44 (Rho GTPase activating protein 44)
- ANKRA2 (ankyrin repeat family A member 2)
- PSPH (phosphoserine phosphatase)
- BHLHE40 (basic helix-loop-helix family member e40)
- QTMAN (queuosine-tRNA mannosyltransferase)
- CNIH1 (cornichon family member 1)
- CTF1 (cardiotrophin 1)
- EHBP1 (EH domain binding protein 1)
- CACNA1I (calcium voltage-gated channel subunit alpha1 I)
- ABCA5 (ATP binding cassette subfamily A member 5)
- ABCF1 (ATP binding cassette subfamily F member 1)
- HLTF (helicase like transcription factor)
- ARSL (arylsulfatase L)
- GRB10 (growth factor receptor bound protein 10)
- RLBP1 (retinaldehyde binding protein 1)
- FAIM (Fas apoptotic inhibitory molecule)
- STAT5B (signal transducer and activator of transcription 5B)
- DOC2B (double C2 domain beta)
- EXO5 (exonuclease 5)
- CHIC2 (cysteine rich hydrophobic domain 2)
- ZNF586 (zinc finger protein 586)
- FASN (fatty acid synthase)
- CBX3 (chromobox 3)
- AHSP (alpha hemoglobin stabilizing protein)
- HDGFL3 (HDGF like 3)
- CDC40 (cell division cycle 40)
- SMNDC1 (survival motor neuron domain containing 1)
- DDX4 (DEAD-box helicase 4)
- CRISP3 (cysteine rich secretory protein 3)
- EIF1B (eukaryotic translation initiation factor 1B)
- PPIL2 (peptidylprolyl isomerase like 2)
- CCL5 (C-C motif chemokine ligand 5)
- AKT3 (AKT serine/threonine kinase 3)
- HLF (HLF transcription factor, PAR bZIP family member)
- LYRM1 (LYR motif containing 1)
- HSPH1 (heat shock protein family H (Hsp110) member 1)
- SORBS3 (sorbin and SH3 domain containing 3)
- EDNRB (endothelin receptor type B)
- BNIP3L (BCL2 interacting protein 3 like)
- KLHL21 (kelch like family member 21)
- HNRNPAB (heterogeneous nuclear ribonucleoprotein A/B)
- FTCD (formimidoyltransferase cyclodeaminase)
- CCHCR1 (coiled-coil alpha-helical rod protein 1)
- JMJD6 (jumonji domain containing 6, arginine demethylase and lysine hydroxylase)
- NUSAP1 (nucleolar and spindle associated protein 1)
- CTRL (chymotrypsin like)
- RXYLT1 (ribitol xylosyltransferase 1)
- ATG12 (autophagy related 12)
- ELAC1 (elaC ribonuclease Z 1)
- MTERF3 (mitochondrial transcription termination factor 3)
- NUS1P3 (NUS1 pseudogene 3)
- DPYSL3 (dihydropyrimidinase like 3)
- HEG1 (heart development protein with EGF like domains 1)
- GJB1 (gap junction protein beta 1)
- CD63 (CD63 molecule)
- ARID5B (AT-rich interaction domain 5B)
- RAC2 (Rac family small GTPase 2)
- COL5A1 (collagen type V alpha 1 chain)
- CXCR1 (C-X-C motif chemokine receptor 1)
- AMDHD2 (amidohydrolase domain containing 2)
- NNT (nicotinamide nucleotide transhydrogenase)
- EED (embryonic ectoderm development)
- NALF1 (NALCN channel auxiliary factor 1)
- HGD (homogentisate 1,2-dioxygenase)
- DNAI2 (dynein axonemal intermediate chain 2)
- ARPC2 (actin related protein 2/3 complex subunit 2)
- SLC19A4P (solute carrier family 19 member 4, pseudogene)
- KIF14 (kinesin family member 14)
- DICER1 (dicer 1, ribonuclease III)
- RITA1 (RBPJ interacting and tubulin associated 1)
- LIPA (lipase A, lysosomal acid type)
- FGFR1 (fibroblast growth factor receptor 1)
- KXD1 (KxDL motif containing 1)
- CACNB1 (calcium voltage-gated channel auxiliary subunit beta 1)
- CA4 (carbonic anhydrase 4)
- FAM153A (family with sequence similarity 153 member A)
- ELF5 (E74 like ETS transcription factor 5)
- NOSIP (nitric oxide synthase interacting protein)
- FGFR2 (fibroblast growth factor receptor 2)
- AURKA (aurora kinase A)
- MAPKAPK2 (MAPK activated protein kinase 2)
- ARSD (arylsulfatase D)
- CYLD (CYLD lysine 63 deubiquitinase)
- EML3 (EMAP like 3)
- FOXN1 (forkhead box N1)
- RFC2 (replication factor C subunit 2)
- AQP1 (aquaporin 1 (Colton blood group))
- IGHM (immunoglobulin heavy constant mu)
- CD84 (CD84 molecule)
- SESN1 (sestrin 1)
- NALF2 (NALCN channel auxiliary factor 2)
- CCN2 (cellular communication network factor 2)
- PCM1 (pericentriolar material 1)
- COL10A1 (collagen type X alpha 1 chain)
- ARRB2 (arrestin beta 2)
- HFE (homeostatic iron regulator)
- ARID3B (AT-rich interaction domain 3B)
- JPT2 (Jupiter microtubule associated homolog 2)
- SKIC2 (SKI2 subunit of superkiller complex)
- AKR1B1 (aldo-keto reductase family 1 member B)
- ATXN7L1 (ataxin 7 like 1)
- FUT3 (fucosyltransferase 3 (Lewis blood group))
- CTTN (cortactin)
- CYP27B1 (cytochrome P450 family 27 subfamily B member 1)
- CENPC (centromere protein C)
- STK38 (serine/threonine kinase 38)
- UTP25 (UTP25 small subunit processome component)
- DUSP3 (dual specificity phosphatase 3)
- EIF2S2 (eukaryotic translation initiation factor 2 subunit beta)
- HAND2 (heart and neural crest derivatives expressed 2)
- FAM149B1 (family with sequence similarity 149 member B1)
- BABAM2 (BRISC and BRCA1 A complex member 2)
- TMCO1 (transmembrane and coiled-coil domains 1)
- ABCA6 (ATP binding cassette subfamily A member 6)
- CLDN7 (claudin 7)
- HEBP1 (heme binding protein 1)
- GPHN (gephyrin)
- RAB3GAP1 (RAB3 GTPase activating protein catalytic subunit 1)

Gene list: CPC005 PC3 6H-mitoxantrone dihydrochloride-10.0
